Organism: Homo sapiens
Source: Harmonizome dataset LINCS L1000 CMAP Signatures of Differentially Expressed Genes for Small Molecules
Set type: small molecule perturbation
Association: gene-small molecule associations by differential expression of gene following small molecule perturbation
Measurement: gene expression by L1000 assay

Increased expression (64):
- 1060P11.3
- ACOT13 (acyl-CoA thioesterase 13)
- ACSL3 (acyl-CoA synthetase long chain family member 3)
- ACTR2 (actin related protein 2)
- ADAMDEC1 (ADAM like decysin 1)
- AEBP1 (AE binding protein 1)
- AK4 (adenylate kinase 4)
- ALDH5A1 (aldehyde dehydrogenase 5 family member A1)
- AQP1 (aquaporin 1 (Colton blood group))
- AREG (amphiregulin)
- ASNS (asparagine synthetase (glutamine-hydrolyzing))
- BLNK (B cell linker)
- CALD1 (caldesmon 1)
- CD47 (CD47 molecule)
- CD52 (CD52 molecule)
- CETN2 (centrin 2)
- CKB (creatine kinase B)
- CLDN3 (claudin 3)
- COL11A1 (collagen type XI alpha 1 chain)
- COL1A2 (collagen type I alpha 2 chain)
- COL3A1 (collagen type III alpha 1 chain)
- CREB1 (cAMP responsive element binding protein 1)
- CTSZ (cathepsin Z)
- DCN (decorin)
- DDX60 (DExD/H-box helicase 60)
- DPYSL3 (dihydropyrimidinase like 3)
- EIF5A (eukaryotic translation initiation factor 5A)
- ESRP1 (epithelial splicing regulatory protein 1)
- FBLN1 (fibulin 1)
- FHL1 (four and a half LIM domains 1)
- FTH1 (ferritin heavy chain 1)
- GAS6 (growth arrest specific 6)
- GUCY1A1 (guanylate cyclase 1 soluble subunit alpha 1)
- GUK1 (guanylate kinase 1)
- HLA-DQA1 (major histocompatibility complex, class II, DQ alpha 1)
- HPRT1 (hypoxanthine phosphoribosyltransferase 1)
- ID4 (inhibitor of DNA binding 4)
- IFI6 (interferon alpha inducible protein 6)
- IFIT1 (interferon induced protein with tetratricopeptide repeats 1)
- IFITM1 (interferon induced transmembrane protein 1)
- IFITM2 (interferon induced transmembrane protein 2)
- IFITM3 (interferon induced transmembrane protein 3)
- IFT57 (intraflagellar transport 57)
- ISG15 (ISG15 ubiquitin like modifier)
- LRRC15 (leucine rich repeat containing 15)
- LTBP1 (latent transforming growth factor beta binding protein 1)
- MX1 (MX dynamin like GTPase 1)
- MYO6 (myosin VI)
- OLFM1 (olfactomedin 1)
- PAPSS2 (3'-phosphoadenosine 5'-phosphosulfate synthase 2)
- PCK1 (phosphoenolpyruvate carboxykinase 1)
- PRKCI (protein kinase C iota)
- RARRES2 (retinoic acid receptor responder 2)
- RGCC (regulator of cell cycle)
- STK39 (serine/threonine kinase 39)
- SULF1 (sulfatase 1)
- TES (testin LIM domain protein)
- THBS2 (thrombospondin 2)
- THY1 (Thy-1 cell surface antigen)
- TIMP3 (TIMP metallopeptidase inhibitor 3)
- TNS1 (tensin 1)
- TTC39A (tetratricopeptide repeat domain 39A)
- TUBA1A (tubulin alpha 1a)
- WFDC1 (WAP four-disulfide core domain 1)

Decreased expression (96):
- MCL1 (MCL1 apoptosis regulator, BCL2 family member)
- ABL1 (ABL proto-oncogene 1, non-receptor tyrosine kinase)
- IRS2 (insulin receptor substrate 2)
- NMB (neuromedin B)
- SMAD7 (SMAD family member 7)
- CDC25A (cell division cycle 25A)
- TIMM9 (translocase of inner mitochondrial membrane 9)
- FOSL1 (FOS like 1, AP-1 transcription factor subunit)
- NUP62 (nucleoporin 62)
- FASTKD5 (FASTK mitochondrial RNA regulator 5)
- GADD45B (growth arrest and DNA damage inducible beta)
- TENT5A (terminal nucleotidyltransferase 5A)
- WEE1 (WEE1 G2 checkpoint kinase)
- SACS (sacsin molecular chaperone)
- TNPO1 (transportin 1)
- SOBP (sine oculis binding protein homolog)
- MTF2 (metal response element binding transcription factor 2)
- KAT6A (lysine acetyltransferase 6A)
- TLE1 (TLE family member 1, transcriptional corepressor)
- ETV5 (ETS variant transcription factor 5)
- TIPARP (TCDD inducible poly(ADP-ribose) polymerase)
- CCNL1 (cyclin L1)
- WDR6 (WD repeat domain 6)
- S100P (S100 calcium binding protein P)
- PROM1 (prominin 1)
- TBC1D4 (TBC1 domain family member 4)
- MAFF (MAF bZIP transcription factor F)
- NFKBIA (NFKB inhibitor alpha)
- FABP5 (fatty acid binding protein 5)
- F5 (coagulation factor V)
- ZNF22 (zinc finger protein 22)
- MSX1 (msh homeobox 1)
- JMJD6 (jumonji domain containing 6, arginine demethylase and lysine hydroxylase)
- CXCL6 (C-X-C motif chemokine ligand 6)
- PHLDA1 (pleckstrin homology like domain family A member 1)
- TCN1 (transcobalamin 1)
- ADM (adrenomedullin)
- DUSP6 (dual specificity phosphatase 6)
- LUC7L3 (LUC7 like 3 pre-mRNA splicing factor)
- NR2F2 (nuclear receptor subfamily 2 group F member 2)
- CDKN1B (cyclin dependent kinase inhibitor 1B)
- BTG1 (BTG anti-proliferation factor 1)
- TAF1D (TATA-box binding protein associated factor, RNA polymerase I subunit D)
- BMP2 (bone morphogenetic protein 2)
- IER3 (immediate early response 3)
- WIPF2 (WAS/WASL interacting protein family member 2)
- MARCKS (myristoylated alanine rich protein kinase C substrate)
- YTHDF1 (YTH N6-methyladenosine RNA binding protein F1)
- EIF4B (eukaryotic translation initiation factor 4B)
- ATP1B1 (ATPase Na+/K+ transporting subunit beta 1)
- CRISP3 (cysteine rich secretory protein 3)
- DLK1 (delta like non-canonical Notch ligand 1)
- CHERP (calcium homeostasis endoplasmic reticulum protein)
- KHDC4 (KH domain containing 4, pre-mRNA splicing factor)
- MED1 (mediator complex subunit 1)
- DUSP4 (dual specificity phosphatase 4)
- HSPA1A (heat shock protein family A (Hsp70) member 1A)
- ADO (2-aminoethanethiol dioxygenase)
- KRT7 (keratin 7)
- CXCL1 (C-X-C motif chemokine ligand 1)
- PDGFA (platelet derived growth factor subunit A)
- NET1 (neuroepithelial cell transforming 1)
- MAPK6 (mitogen-activated protein kinase 6)
- ALDH1A1 (aldehyde dehydrogenase 1 family member A1)
- RPL36 (ribosomal protein L36)
- HSPA8 (heat shock protein family A (Hsp70) member 8)
- TESC (tescalcin)
- SERPINB2 (serpin family B member 2)
- ZCCHC2 (zinc finger CCHC-type containing 2)
- SMAD3 (SMAD family member 3)
- NRN1 (neuritin 1)
- TSC22D2 (TSC22 domain family member 2)
- BLCAP (BLCAP apoptosis inducing factor)
- TGFBI (transforming growth factor beta induced)
- DKK1 (dickkopf Wnt signaling pathway inhibitor 1)
- RRS1 (regulator of ribosome synthesis 1)
- KLHL21 (kelch like family member 21)
- TNFAIP2 (TNF alpha induced protein 2)
- CDCA4 (cell division cycle associated 4)
- SLC20A1 (solute carrier family 20 member 1)
- CXCL8 (C-X-C motif chemokine ligand 8)
- GRWD1 (glutamate rich WD repeat containing 1)
- NOP56 (NOP56 ribonucleoprotein)
- SPRY2 (sprouty RTK signaling antagonist 2)
- HOXC6 (homeobox C6)
- BEX1 (brain expressed X-linked 1)
- AKAP12 (A-kinase anchoring protein 12)
- SUV39H1 (SUV39H1 histone lysine methyltransferase)
- DDIT4 (DNA damage inducible transcript 4)
- CCNF (cyclin F)
- JADE1 (jade family PHD finger 1)
- RAB5C (RAB5C, member RAS oncogene family)
- SLC75A1 (solute carrier family 75 member 1)
- NCK1 (NCK adaptor protein 1)
- BAG3 (BAG cochaperone 3)
- CEBPB (CCAAT enhancer binding protein beta)

Gene list: BRD-K43389675_-666_A375_6.0_h_10.0_um
